# SLC25A5

Organism: Homo sapiens
Source: Harmonizome dataset LINCS L1000 CMAP CRISPR Knockout Consensus Signatures
Set type: gene perturbation
Association: gene-gene associations by differential expression of gene A following perturbation of gene B
Measurement: gene expression by L1000 assay

solute carrier family 25 (mitochondrial carrier; adenine nucleotide translocator), member 5. This gene is a member of the mitochondrial carrier subfamily of solute carrier protein genes. The product of this gene functions as a gated pore that translocates ADP from the cytoplasm into the mitochondrial matrix and ATP from the mitochondrial matrix into the cytoplasm. The protein forms a homodimer embedded in the inner mitochondria membrane. Suppressed expression of this gene has been shown to induce apoptosis and inhibit tumor growth. The human genome contains several non-transcribed pseudogenes of this gene.[provided by RefSeq, Jun 2013] (NCBI Entrez Gene Database, 292)

Increased expression (250):
LSM5, TFF1, CD36, CXCL14, ACKR3, S100A8, CPE, ADM, GJA1, ZNF91, REG1A, RPS4Y1, CA2, GNG11, PROM1, KIF2C, CRYAB, PPP1R3C, CHMP4A, PLAAT3, SOX9, NEBL, GPX2, AZGP1, PLPP3,
PLBD1, MX1, CDKN1A, AGR2, KRT8, RGS5, AKR1C3, STC1, S100A9, SLC2A10, KCNJ2, SPINK1, TFF3, HK2, MAP7, IFI6, ENPP2, BLNK, PLVAP, PCNA, LGALS4, CSRP2, TICAM1, GREM1, NRCAM,
CXADR, MMP3, SERPINB5, STC2, HLA-F, STK39, LGALS3, MGLL, TBX2, S100P, ADIRF, S100A11, SERPINB1, HILPDA, IFIT3, IFI44L, PTGER4, IFI27, CYB5R2, TACSTD2, HSPB8, KRT7, HLA-B, KANK1, RND3,
CEACAM6, PLK2, LOXL2, APOLD1, PHLDA1, EFNB2, STX3, H2AC6, CFD, GALNT12, MUC2, IFIT1, SERPINI1, LRP2, SULT1C2, CHN2, ATF3, COBL, CHGB, SLC4A4, PLOD2, JUP, SPINK4, SEPTIN4, DIPK1A,
ANPEP, PDE1A, HMOX1, AKR1C2, H2BC5, CDK18, CEACAM5, IL1RN, MT1F, PCDH17, FABP5, MT1G, EZR, OLFM4, MAST4, MAP4K4, KCNJ15, SPOCK1, ADAMTS1, FLT1, TMEM47, LXN, GALNT6, FOXF1, CLU,
ADAMTS5, SLC6A8, PDGFD, RNF128, SPINK2, FHL1, RSL1D1, GSTP1, POSTN, ASPH, TOX3, PGLS, CA12, SLC16A6, COXFA4L2, GPI, TCN1, MT1H, SLC12A2, ADAP1, CLEC3B, TPCN1, COG7, MME, FXYD3,
AKR1C1, GMDS, AGT, GPNMB, LMO2, MX2, MYL6B, ETFB, OAS1, AGTR1, PLIN2, TGIF1, JCHAIN, PPFIBP2, FGF1, GLA, ISG15, IRF7, LIMCH1, CAPN3, IL17RB, IFRD1, NMRK1, PSMB8, MET,
LY96, MANBA, FABP4, CXCL1, FNBP1L, ATP2A3, MB, KRT19, HERC6, ABHD4, KLF4, SLC6A14, FKBP1B, TESC, EVI2A, PLXNB2, KLF6, SKAP2, PPP1R15A, DNAJC15, CRYBG1, ECM1, KCTD14, GSTK1, SASH1,
ADGRG1, NDRG1, MZT2A, MBOAT7, TRIM29, HLA-C, BCL2L2, PRUNE2, CTSZ, GALC, RHOBTB1, PLEKHM1, ACAA2, MGAM, QKI, AUTS2, LYZ, NEAT1, TTC39A, TRIM22, LHFPL6, STX7, MT1E, DHDDS, ARHGAP32,
BST2, S100A4, UPP1, CTSD, SH3BP4, ST18, RASSF2, HCP5, ZNF430, GARS1, RPS27L, BBOX1, LDOC1, SDC1, RIN2, ZNF395, DDX21, BHMT, MCAM, MBL2, C1orf54, TUFT1, MT2A, XBP1, RRAGD

Decreased expression (248):
CHP1, LAPTM4B, SIRT3, WT1, CASP10, PRKCA, SCGB1A1, BEX3, ARID4A, ASCL1, HP, FZD6, HOXC6, STK10, DPYSL3, NLGN4X, ESR1, NVL, SLC26A2, BCHE, TXNDC9, SFRP4, DAPK1, FAM3C, SCN3A,
CALML5, NUSAP1, DEGS1, AEBP1, MAGEA3, GUCY2C, GATA2, SPON1, SLC15A2, SLPI, ADORA2B, NUCKS1, CDKN2C, SUB1, SERPINE2, NELL2, HOXB7, CTNNAL1, CDC42EP3, DIRAS3, CDK5R1, CD1E, CS, TRAPPC13, KIF20A,
NOTCH2, C7, ECI2, TIPRL, ANXA6, SLC2A4RG, PRR7, FGFR1, MPHOSPH9, NR2F2, PTPRZ1, IL1RAP, ANKRD10, PAEP, UGT2B17, YTHDF1, EMP3, MAGEA4, IER3IP1, SVIL, CNIH4, SELL, NFATC3, MIA, HS3ST1,
CDC42EP4, KCNN2, XIC, MMP7, RRAS2, HOXC10, GRAMD1C, DHCR24, SERPINB3, LY6D, PBK, CHKB, SLC34A2, POLE2, TIMM17A, MSLN, DLL3, PALS1, ANGEL2, TMEM255A, MAGEA12, OIP5, RFC5, PGC, FCGR2A,
SUSD4, NSG1, PRELID3B, MAOB, LAMC1, MUC16, PSMD10, CRIP2, TSFM, FBXO3, FCER1A, AKAP7, GSPT2, RELB, PSTPIP2, CAPRIN1, VAMP5, METTL18, CST6, GREB1, CYP2B6, MMP16, LRRC15, SERPINA5, HAL,
HOXB2, MANEA, TAF9B, CCNA2, GAL, PRIM1, IGFBP4, TARP, TDO2, ENC1, MDM4, ELOVL5, TSPAN7, ISLR, CSPG5, CDC7, RPRD1A, RDX, BRINP3, PRKDC, SUSD5, MYH10, RPAIN, NKX2-1, KIFAP3,
MSX1, IL27RA, RXRA, TMOD1, SFTPD, CLGN, PPP1R13B, MCM9, VAPA, RMND5A, ZNF518A, CNOT8, CYP2E1, SDHAF3, CKAP2, YEATS4, TMEM231, SMAD5, CD69, ZEB1, NR1D2, FBXO28, HSF2, KRT6A, SCAMP1,
CYFIP1, KAT7, APPL1, ST6GAL1, CPB2, CPD, KIF14, BLTP2, RB1, PEX11B, SRR, TSPYL5, B4GALT6, MS4A3, PCMTD2, CDC42SE1, CCN2, ALDH1A2, CCL5, PRKD3, ACSM3, ITGB3, TARDBP, DLGAP5, B4GALT1,
KRR1, GABRP, TGM2, GAS1, MAP3K1, RESF1, SPOCK2, BMI1, ZCCHC10, FOXL2, TIPIN, NFAT5, DCAF8, BAG2, DCUN1D4, MAD2L1, GFI1, HMMR, LSM12, EFHC2, PTCH1, LMNB1, PIK3R1, POLR3G, CA3,
SERPINB4, CNN3, TEAD4, SERPINA3, IPO5, NPTX2, OLIG2, ID4, STK3, DEPDC1, ATP2B4, FAM30A, MYOM2, HSPA12A, DLK1, SAXO6, PANK3, CLIC5, FMO5, ASF1A, BIRC5, RBM12B, GPD1L

Link: https://ncbi.nlm.nih.gov/gene/292
